Perturbed factor: SATB1 (DataSet_03_231)
Organism: Homo sapiens
Source: KnockTF
Method: differential expression after knockdown or knockout of a transcription factor or cofactor; direction is not given

Most changed genes, in the source's order (500):
IFI44L, IFI44, SAMD9L, IL7R, MX1, EPSTI1, SELL, GPT2, FEZ2, CBS, KIF1A, IL2, TNFSF13B, TXNIP, KLF2, TAGAP, HERC5, TAP2, TM7SF3, LTA, MAL, HBB, GIMAP8, PARP9, MYEOV,
CXCR4, LMNA, FOS, ANXA1, LTB, OPTN, SAMD3, CYP1B1, CAMK2N1, GIMAP7, STX1A, GLRX, IRF7, TNF, MBD6, C1orf162, TRIM22, S100A4, HSPA1A, SEMA4A, VAMP1, SATB1, FOSB, PARP12, RGS2,
MAPK8IP3, PYCARD, PTGS2, CCDC71, HIPK2, VWCE, GALR2, WNT10A, MAD1L1, SOX4, PFDN6, TUBE1, IGSF3, BCAT1, PCGF2, DACT1, C5orf15, ARHGAP15, TNFRSF18, DBN1, CKB, IFITM1, ULBP1, HES6, MT1A,
IFI30, KIFC2, TSC22D1, TMEM71, EZH2, INSIG1, GOLGA8A, IL18RAP, SNAPC4, CAPZA1, TNFSF12, CEACAM1, SLC1A5, RASGRP2, RAPGEF6, MSRB2, SORL1, STAT1, EOMES, CRYZ, SIRPB2, GSTA4, PDE7B, ATM, OSM,
MT2A, CHURC1, ZBP1, SNRPD3, BIN2, PCK2, OAS3, TNFSF10, LIF, CD37, QPCT, ZNF488, GBP1, LGALS3BP, ALOX5AP, SGPP1, FHIT, SLC7A5, KCTD15, RXRA, BICDL1, GPSM1, SUSD3, CLN8, SLC39A6,
E2F5, PSAT1, RIGI, P2RY11, NFATC2IP, PRRT2, SLC29A2, NDRG1, FMNL2, ZBTB40, IFIT1, ENOSF1, ZNF442, CTH, CCL20, TCEA3, PHGDH, CNTNAP1, PLXNA3, PLAGL2, NLGN2, EBI3, RNF20, DUSP8, RHOB,
FLCN, ENO3, EEIG2, CELSR3, AKAP7, ANTXR2, KIF20A, SF1, DPP4, IL18R1, SLC25A13, ITPKA, MTA1, TUBG2, H1-2, ATP1B3, CCND1, NECAP2, AHNAK, EED, DAPK1, MUC1, SP110, TNFRSF4, SLC12A9,
FUT4, BTG3, ABTB2, PRKCH, ACTA2, TRAFD1, ADORA2B, PGM1, CDC20, HLA-DMB, HES4, ARL4C, SLC7A6, RALB, PNMA3, PLAC8, GRAP2, LZTR1, PNN, GPA33, SSBP3, LRRC56, PECAM1, LGALS1, PRRX2,
KRT1, ZNF239, TMEM38B, ARHGEF6, HERPUD1, NKG7, KLF12, TNFRSF10B, KCNAB3, ACP5, ZBTB17, ZDHHC8, CHTF18, IFITM2, IL24, LASP1, PKN3, YPEL5, NUCB2, ABCB7, NTSR1, MTHFD1L, FCER2, PTPRCAP, YPEL3,
CD9, IL21R, KLRG1, LPL, TSPAN14, PFKM, GPC2, BCL2L1, TP53INP1, TCF3, AP1S1, KLHL24, PLK3, TUBGCP3, LRRN3, ITM2A, HIF1A, MAN2C1, ZNF101, TRIP10, PRMT2, CBR3, NCALD, SLAMF7, PPAT,
CASP1, ILF3, PLAT, SLC66A3, INHBE, EPHA1, VNN2, FLT4, CHD9, ZNF580, RPL29, CHI3L2, LY96, LYN, GALK2, SFXN1, TRIM46, MAF, CAPNS1, PLEKHG4, GNG4, PDE4B, TSPAN5, PARP6, CAMK2D,
CTNNA1, PHLDA1, BTN3A1, GIMAP5, LTBP4, FAM107B, JARID2, MTR, XPOT, SLC9A5, TERF1, IL32, CHAC2, TRAF3IP3, CCAR1, ABCG5, S100A10, PTDSS2, IL1B, PRRT3, ENTPD4, CDC42EP4, KCNK5, SLC35F2, GMNN,
PYHIN1, TFPI, ZNF83, FTH1, SAMD10, TMEM59, DPYD, UGCG, RRBP1, PAM, CRIP1, TRIM29, IL27RA, ASNS, SPTAN1, IGSF9B, PPP1R16A, FSD1, SPRED1, ARNT, OAT, AHI1, SCRIB, RBM17, MAN1A1,
STAT6, NANOS3, CD1C, DMWD, PTPN7, HSD11B1, SERPINB1, NDUFC1, GPR68, ASPHD2, HLA-DRA, KLRK1, CDK2AP1, CTDSP2, IRF4, SNURF, SART1, CA5B, CITED4, RHPN2, GFOD1, FAM20B, PCMTD2, TUBGCP6, PRDX2,
CD109, GIMAP6, MYOM2, AP2B1, ARHGAP19, SIX5, COX6B1, STAU2, ZBTB32, SLC25A22, VPS37C, ALDH6A1, CD6, RPL41, CD82, MIGA2, OAS2, PARP4, RAB13, GLS, TIPARP, MAN2A2, PMCH, KLF13, SLC11A2,
PRSS21, ABLIM1, LRCH4, SLC3A2, PTPN4, DOK2, GTPBP3, CDK2AP2, U2AF1L4, COMMD9, ROBO3, EDEM1, KIF3B, DHX15, HSPA1B, ZNF692, HBQ1, CDC7, RAB40B, CD248, H1-10, ZBTB20, NPDC1, KLHL17, RPS26,
TMEM43, SOCS4, CMTM3, PRKAG2, RAB11A, LOC606724, POU2F2, MRPL32, LPIN2, FKBP5, SIRT7, LIMS2, BCL3, CTNNBIP1, ARF5, PPP1R3E, FRYL, GALM, PTP4A3, TM2D3, TMEM88, PTPRE, NDUFB3, COMMD6, STAT5A,
FBLN5, SNHG32, NPC2, ATP6V1A, RAN, HGS, AURKB, MYO9A, ABCB6, TRIT1, ZNF326, ATAD3A, POU2AF1, RYBP, CD40LG, SAMHD1, LSM7, C1orf198, FAM91A1, CST3, UPF3B, FAM111A, E2F2, PRKD3, NEDD8,
PCMTD1, WDR43, CD44, VPS36, HECA, TRIB2, CRTC2, EXOSC2, KATNB1, SH3PXD2A, PPAN, IFIH1, CHAC1, DUSP2, DUSP5, RNF38, ARL2BP, ANK3, ZDHHC12, FKBP14, DDX51, GP1BB, SLC39A14, DNAJA4, TRMT1,
EP400, STMN1, PILRB, TAF1C, MBNL1, GCA, GNAO1, CHMP7, CDC42, DNAL4, NAB2, BRMS1L, ABCE1, PURA, NFATC3, LAYN, SCNN1D, TMEM117, ANKRD13B, GARS1, PRC1, F12, DACH1, STK16, TP53I13
